# calcitriol 5280453 human GSE52819 sample 3129

Organism: Homo sapiens
Source: Enrichr library Drug Perturbations from GEO
Set type: genes differentially expressed after treatment with a drug or compound
Resource: http://www.ncbi.nlm.nih.gov/geo/

Up-regulated or higher (360):
IL1R1, SLCO2B1, PTPRK, POPDC3, SLC40A1, RFPL2, SLC11A1, DHRS7, FAM107B, SNORD1C, MIR646HG, CETN3, GEM, CD226, SRGN, SULF2, SLC39A14, PDCD4, CXCL6, NIPAL2, MGST1, CHST15, LAMB3, CDC37L1, GALC,
PABPC4, UBXN11, KLHL24, RPL23AP53, RCHY1, GJB2, CHCHD4, PCOLCE2, CALHM5, FOSL2, C5AR1, ANKRD1, MAPK13, MMP12, TEAD1, CLIC6, LPAR1, SLC36A1, SFXN3, C1S, SNORD79, PIP5K1B, PSTPIP2, HMGB3, CXCL1,
WIPI1, MRPS6, CD38, NAF1, VN1R4, SLC43A2, ADGRE4P, SPTBN1, EBF1, KIAA1958, PRDM2, NCF2, NRG1, LSMEM1, TLR2, PEX5L, MME, JRKL, MBD4, TRIB1, PLCB4, RHOH, CFAP36, CNIH4, KDM5B,
NEK10, BCCIP, CTSK, CTDSP2, ACOD1, DDIT4, CLEC4E, ARHGEF28, EREG, HEBP2, CCL20, GPR65, DGKH, FAP, NCK2, SAT1, SEC22B, STATH, GABRG2, SIRPB2, NFIL3, CMYA5, BMP8A, SLC1A3, DPP4,
NAV3, NCKAP1, TFAP2A, TNFRSF21, SNX10, OLFM3, PITPNA, C1RL, DLGAP1-AS1, FAIM, SLC7A7, NT5E, ACVR1B, TNFRSF10A, PPFIA2, C1orf198, TRAK1, FBP1, MACC1, PPIEL, SNORA55, EPGN, PTGS2, BCL2, ST3GAL1,
IFT88, SOD2, ARHGAP24, NDUFA5, STEAP1, FUCA1, ORM1, RAI14, AMY2B, HRH1, FCAR, PRLR, OLR1, GRAMD2B, MITF, LAMC1, ZBED11, SLC44A5, HBEGF, CEBPB, SH3PXD2B, SEMA6B, SNORD1B, SLC49A4, HK2,
PCDH18, DUSP16, TVP23B, CEMIP, TNFAIP6, PKIB, ZNF385D, SPRY4, APBB3, PGK2, ARMC2, APOO, GRIK2, G0S2, SLC38A6, SLC7A11, ENC1, SULT1C2, KRTAP9-1, ABCD2, CTTN, SLC4A7, PDLIM4, P3H2, TGFB3,
DENND6B, TMPRSS11F, GPR183, RND3, TREM1, HGD, HMGN2P46, NBR1, CYP7B1, RHOBTB3, CDK14, C2orf69, RAB27A, ADCY8, LTA4H, ZFYVE16, KANK1, AQP9, EFL1, MORN2, IL1B, MGAM, ANKRD50, ACSL5, MSANTD4,
CYP19A1, FAM86DP, TMEM38B, FOXO3B, UXS1, CXCL2, MED12L, AMY1A, CD93, ADAMDEC1, GASK1B, ATP9A, SCOC, SLC7A2, SLC37A2, HSD11B1, KCTD12, ZNF578, AGPAT4-IT1, LRG1, EGR1, TTC39A, MMP1, CD52, SYTL3,
SERPINE2, SLED1, EFL1P1, ELL2, AREG, CYP27B1, FASTKD1, SLC5A3, PGM2L1, NTM, PRKCH, FER1L6, DCSTAMP, CXCL8, NDUFAF4, HS3ST3B1, LRRC8A, PLAU, SLC19A2, HS2ST1, CPD, PDE4DIP, PPARGC1B, CCL8, DHRS9,
SYNJ2, CFLAR, FAM151B, DMXL2, GNLY, ATP13A3, GAPT, ENOSF1, CLIP4, ACSL1, ZC3H8, PCDH20, SNAPC1, BHLHE41, LRRC49, ATP2B1, TNIK, RNF144B, SCG5, TTC14, PCNX4, TRHDE-AS1, IL1R2, SLC16A10, SLC39A8,
BBS5, PAPSS2, LRP12, SYT11, ADAM28, TMEFF1, TRAF3IP2, ZNF230, UBASH3B, SREK1IP1, C3orf52, PFKFB4, WASF1, MMP8, CYP24A1, AGPAT4, WDR35, ASCC1, ARRDC4, CD274, PDCD1LG2, PLD1, TRMT5, TTC39B, ASB1,
TRPA1, TMEM135, SMIM3, DPYS, MOSPD1, THBD, MET, SLC22A15, CXCL16, ASAP2, LRRK2, STK26, MTF1, PRMT9, RAB20, MCTP1, USP2, CLEC5A, FZD3, CCDC50, SLC22A4, DICER1, SMPDL3A, MIR29A, SPECC1L-ADORA2A,
SEMA3A, BCAT1, CD14, HNMT, FN1, CACNG5, TMEM67, CXCR4, RASSF8, ELOVL7, RPGR, DOCK5, ITGAM, LPGAT1, TBC1D2, SEMA3C, MRAS, PNPLA8, TMEM267, CPM, DISP1, CLMN, DUSP1, BMP6, ITGB8,
DUSP14, USP13, DYNLT5, ACTR6, SNORD45B, PTPN1, KHDRBS3, TDO2, RNASE6, MYCL

Down-regulated or lower (240):
ABI3, ACAD11, ACE, ACOT7, ACSF2, ACTA2-AS1, ACTN4, ADCY7, ADORA3, ADRB2, AGRN, AHNAK2, AKNA, ANKRD36B, ANTXR1, ANXA6, APOBEC3B, APOBEC3C, ARHGAP31, ATP2B4, ATP8B1, AWAT1, BIN1, BMF, BRIP1,
BUB1, C1orf162, C21orf91, CACNB4, CALHM6, CAPG, CASP6, CCL13, CCL2, CCNE2, CD109, CD180, CD1E, CD244, CD300A, CD4, CD5L, CD74, CD86, CD9, CDC42EP3, CDC6, CDCA5, CENPI, CHAF1B,
CHSY3, CKB, CLSPN, CNN2, COLGALT2, CPNE2, CPT1A, CSPG4, CSPG4P1Y, CX3CR1, CXCL11, CXCL13, CXCL9, CYP2J2, CYRIA, DDB2, DEPTOR, DNMT1, DTL, DTX4, DUSP7, EEIG2, EME1, EMP3, EPHX1,
ESYT1, ETV5, FADS2, FAM111B, FAM171B, FAM81A, FAT1, FCRLA, FECH, FGD2, FGL2, FHOD1, FLT3, FOLH1, FOXN3, FPR3, FRK, FRMD3, FSCN1, FYB1, FZD7, GALNT12, GAS6, GCNT1, GEN1,
GLCCI1, GPR82, HAPLN3, HEG1, HHEX, HS3ST1, HVCN1, ICOSLG, IGSF6, IKZF1, IL21R, IL7R, IPCEF1, IRAG2, ITGB7, ITM2C, JADE2, JAZF1, JUP, KLF4, LAMP3, LBH, LGALS1, LILRB2, LINC01588,
LMNA, LMNB1, LMO7, LPAR5, LRRC8C, MAP2, MARCHF1, MBOAT1, MCM3, MCM4, MCM6, MEF2A, MIR600HG, MMP13, MNDA, MPEG1, MTHFR, MUC1, MYB, MYBL2, MYL9, NAV1, NCEH1, NCOA2, NEXN,
NFATC2, NIBAN1, NID1, NREP, NRGN, NTSR1, OLFML3, OR1S2, ORC1, OSBPL3, PAK1, PDE1B, PDLIM1, PFKL, PFKP, PGA3, PIK3CD, PLAAT2, PLCB2, PLCL1, PLP2, PLPPR4, PLXDC1, POLA2, PPM1E,
PRMT2IP, PRR11, PRR5L, PTPN14, PTX3, RAB27B, RASAL3, RTN1, RUNX3, S100A10, S100A4, SCIMP, SCIN, SDS, SECTM1, SEPTIN6, SERPING1, SERPINI1, SETBP1, SIDT2, SLA, SLC12A7, SLC27A3, SLC2A1, SLC4A4,
SMAD3, SMC6, SMYD3, SORL1, SORT1, STAMBPL1, STARD5, SYNE3, SYNGR2, TASL, TBC1D4, TBL1X, TESC, TGFBI, TGFBR1, THSD7A, TK1, TLR4, TLR7, TMCC3, TMEM255B, TMT1A, TNFSF18, TOR3A, TPM2,
TRIB2, TRIM31, TSPAN12, TSPAN33, TTC7A, TTF2, UCP2, VASH1, VCAM1, VCAN, WIPF3, XIRP1, XK, ZFP36L2, ZNF217

Study: GSE52819
